Organism: Homo sapiens
Source: Enrichr library LINCS L1000 Chem Pert
Set type: genes differentially expressed after treatment with a drug or compound
Resource: https://clue.io/

Up-regulated or higher (8):
- CCHCR1 (coiled-coil alpha-helical rod protein 1)
- APOOL (apolipoprotein O like)
- ACOX3 (acyl-CoA oxidase 3, pristanoyl)
- CLEC4M (C-type lectin domain family 4 member M)
- DDX19A (DEAD-box helicase 19A)
- ARID4B (AT-rich interaction domain 4B)
- CDC25B (cell division cycle 25B)
- ALDH18A1 (aldehyde dehydrogenase 18 family member A1)

Down-regulated or lower (6):
- AK2 (adenylate kinase 2)
- CACNA1I (calcium voltage-gated channel subunit alpha1 I)
- CEP85 (centrosomal protein 85)
- CLN5 (CLN5 lysosomal BMP synthase)
- FMO2 (flavin containing dimethylaniline monoxygenase 2)
- PIGH (phosphatidylinositol glycan anchor biosynthesis class H)

Gene set: CPC002 PC3 24H-eo 1428-10.0
